Organism: Homo sapiens
Source: Harmonizome dataset CMAP Signatures of Differentially Expressed Genes for Small Molecules
Set type: small molecule perturbation
Association: gene-small molecule associations by differential expression of gene following small molecule perturbation
Measurement: gene expression by microarray

Increased expression (98):
- A4GALT (alpha 1,4-galactosyltransferase (P1PK blood group))
- AAGAB (alpha and gamma adaptin binding protein)
- AK2 (adenylate kinase 2)
- AKAP4 (A-kinase anchoring protein 4)
- ALDH6A1 (aldehyde dehydrogenase 6 family member A1)
- ANKRD2 (ankyrin repeat domain 2)
- AP4E1 (adaptor related protein complex 4 subunit epsilon 1)
- AQP3 (aquaporin 3 (Gill blood group))
- ASB1 (ankyrin repeat and SOCS box containing 1)
- BRF2 (BRF2 general transcription factor IIIB subunit)
- CASP8 (caspase 8)
- CD58 (CD58 molecule)
- CENPO (centromere protein O)
- CFAP410 (cilia and flagella associated protein 410)
- CFAP69 (cilia and flagella associated protein 69)
- CHM (CHM Rab escort protein)
- CHST10 (carbohydrate sulfotransferase 10)
- CIDEB (cell death inducing DFFA like effector b)
- COL4A1 (collagen type IV alpha 1 chain)
- COPA (coat protein complex I subunit alpha)
- COPS8 (COP9 signalosome subunit 8)
- CPPED1 (calcineurin like phosphoesterase domain containing 1)
- CSE1L (chromosome segregation 1 like)
- CUL7 (cullin 7)
- CYP1A2 (cytochrome P450 family 1 subfamily A member 2)
- DCAKD (dephospho-CoA kinase domain containing)
- DIMT1 (DIM1 rRNA methyltransferase and ribosome maturation factor)
- ECE1 (endothelin converting enzyme 1)
- ECPAS (Ecm29 proteasome adaptor and scaffold)
- EGR3 (early growth response 3)
- ESR1 (estrogen receptor 1)
- FAS (Fas cell surface death receptor)
- FILIP1L (filamin A interacting protein 1 like)
- FLJ21369
- FRMD4B (FERM domain containing 4B)
- GJA4 (gap junction protein alpha 4)
- GPC1 (glypican 1)
- GPR68 (G protein-coupled receptor 68)
- H2AC14 (H2A clustered histone 14)
- H2BC4 (H2B clustered histone 4)
- HERC3 (HECT and RLD domain containing E3 ubiquitin protein ligase 3)
- HLA-G (major histocompatibility complex, class I, G)
- HNMT (histamine N-methyltransferase)
- HOXC8 (homeobox C8)
- HPGD (15-hydroxyprostaglandin dehydrogenase)
- HSD17B6 (hydroxysteroid 17-beta dehydrogenase 6)
- IFT22 (intraflagellar transport 22)
- INPP4A (inositol polyphosphate-4-phosphatase type I A)
- IRS4 (insulin receptor substrate 4)
- LMAN1 (lectin, mannose binding 1)
- LOC257152
- LZTR1 (leucine zipper like post translational regulator 1)
- MERTK (MER proto-oncogene, tyrosine kinase)
- MFSD11 (major facilitator superfamily domain containing 11)
- NCOA2 (nuclear receptor coactivator 2)
- NF2 (NF2, moesin-ezrin-radixin like (MERLIN) tumor suppressor)
- NFIB (nuclear factor I B)
- NPFFR1 (neuropeptide FF receptor 1)
- ORAI2 (ORAI calcium release-activated calcium modulator 2)
- PDE3B (phosphodiesterase 3B)
- PDE6B (phosphodiesterase 6B)
- PDE8B (phosphodiesterase 8B)
- PDLIM7 (PDZ and LIM domain 7)
- PLK4 (polo like kinase 4)
- PRB1 (proline rich protein BstNI subfamily 1)
- PRDM9 (PR/SET domain 9)
- PRKCH (protein kinase C eta)
- PSG9 (pregnancy specific beta-1-glycoprotein 9)
- PTBP3 (polypyrimidine tract binding protein 3)
- RAD51 (RAD51 recombinase)
- RASL11B (RAS like family 11 member B)
- RBM3 (RNA binding motif protein 3)
- RPL7 (ribosomal protein L7)
- S100A13 (S100 calcium binding protein A13)
- SCN10A (sodium voltage-gated channel alpha subunit 10)
- SEMA3B (semaphorin 3B)
- SIRT3 (sirtuin 3)
- SLC25A37 (solute carrier family 25 member 37)
- SLC29A1 (solute carrier family 29 member 1 (Augustine blood group))
- SLC6A2 (solute carrier family 6 member 2)
- SMG7-AS1 (SMG7 antisense RNA 1)
- SNX13 (sorting nexin 13)
- SPINK1 (serine peptidase inhibitor Kazal type 1)
- SPRED2 (sprouty related EVH1 domain containing 2)
- SRI (sorcin)
- SVIL (supervillin)
- TIMP3 (TIMP metallopeptidase inhibitor 3)
- TLE4 (TLE family member 4, transcriptional corepressor)
- TMEM120B (transmembrane protein 120B)
- TNFRSF10B (TNF receptor superfamily member 10b)
- TTC33 (tetratricopeptide repeat domain 33)
- YES1 (YES proto-oncogene 1, Src family tyrosine kinase)
- ZC3H7B (zinc finger CCCH-type containing 7B)
- ZFP36L2 (ZFP36 like 2 zinc finger CCCH-type)
- ZMAT5 (zinc finger matrin-type 5)
- ZNF235 (zinc finger protein 235)
- ZNF440 (zinc finger protein 440)
- ZSCAN31 (zinc finger and SCAN domain containing 31)

Decreased expression (98):
- DEAF1 (DEAF1 transcription factor)
- MBIP (MAP3K12 binding inhibitory protein 1)
- TNS2 (tensin 2)
- CRIPT (CXXC repeat containing interactor of PDZ3 domain)
- PPP1R13L (protein phosphatase 1 regulatory subunit 13 like)
- CCS (copper chaperone for superoxide dismutase)
- BIK (BCL2 interacting killer)
- SP140L (SP140 like nuclear body protein)
- CENPC (centromere protein C)
- PGPEP1 (pyroglutamyl-peptidase I)
- SSBP2 (single stranded DNA binding protein 2)
- IFT70A (intraflagellar transport 70A)
- STAG3 (STAG3 cohesin complex component)
- PAQR3 (progestin and adipoQ receptor family member 3)
- SLC16A2 (solute carrier family 16 member 2)
- MEIS1 (Meis homeobox 1)
- COL9A2 (collagen type IX alpha 2 chain)
- XRCC3 (X-ray repair cross complementing 3)
- TRAPPC2 (trafficking protein particle complex subunit 2)
- EVPL (envoplakin)
- SIRT1 (sirtuin 1)
- ZNF273 (zinc finger protein 273)
- TRPC4AP (transient receptor potential cation channel subfamily C member 4 associated protein)
- FUT1 (fucosyltransferase 1 (H blood group))
- CALCOCO1 (calcium binding and coiled-coil domain 1)
- USP18 (ubiquitin specific peptidase 18)
- PRR15L (proline rich 15 like)
- PHKA1 (phosphorylase kinase regulatory subunit alpha 1)
- FGD6 (FYVE, RhoGEF and PH domain containing 6)
- RNF31 (ring finger protein 31)
- TGFBRAP1 (transforming growth factor beta receptor associated protein 1)
- PCDHB3 (protocadherin beta 3)
- ACVR2B (activin A receptor type 2B)
- MFSD12 (major facilitator superfamily domain containing 12)
- TPST2 (tyrosylprotein sulfotransferase 2)
- MUM1
- MAFB (MAF bZIP transcription factor B)
- TRAF5 (TNF receptor associated factor 5)
- CBR4 (carbonyl reductase 4)
- RWDD2A (RWD domain containing 2A)
- LRP3 (LDL receptor related protein 3)
- RGS17 (regulator of G protein signaling 17)
- H2AC13 (H2A clustered histone 13)
- SIL1 (SIL1 nucleotide exchange factor)
- NABP2 (nucleic acid binding protein 2)
- ATAD3A (ATPase family AAA domain containing 3A)
- TOPORS (TOP1 binding arginine/serine rich protein, E3 ubiquitin ligase)
- ACTR3B (actin related protein 3B)
- CTSK (cathepsin K)
- FAAP24 (FA core complex associated protein 24)
- RIPPLY3 (ripply transcriptional repressor 3)
- BEX4 (brain expressed X-linked 4)
- GAA (alpha glucosidase)
- TMEM132A (transmembrane protein 132A)
- THBS3 (thrombospondin 3)
- SERPINA3 (serpin family A member 3)
- RAB33B (RAB33B, member RAS oncogene family)
- LRRC8E (leucine rich repeat containing 8 VRAC subunit E)
- BAP1 (BRCA1 associated deubiquitinase 1)
- GUSBP3 (GUSB pseudogene 3)
- DRC8 (dynein regulatory complex subunit 8)
- ACIN1 (apoptotic chromatin condensation inducer 1)
- NES (nestin)
- UNKL (unk like zinc finger)
- COMMD9 (COMM domain containing 9)
- FCHO1 (FCH and mu domain containing endocytic adaptor 1)
- GNL1 (G protein nucleolar 1)
- AMDHD2 (amidohydrolase domain containing 2)
- PCNX4 (pecanex 4)
- SLC36A1 (solute carrier family 36 member 1)
- MAN2B1 (mannosidase alpha class 2B member 1)
- INSIG2 (insulin induced gene 2)
- RPL13P5 (ribosomal protein L13 pseudogene 5)
- ARHGEF16 (Rho guanine nucleotide exchange factor 16)
- TPST1 (tyrosylprotein sulfotransferase 1)
- NUP42 (nucleoporin 42)
- RLN2 (relaxin 2)
- GALT (galactose-1-phosphate uridylyltransferase)
- WDR47 (WD repeat domain 47)
- FZD2 (frizzled class receptor 2)
- VAV1 (vav guanine nucleotide exchange factor 1)
- LOC100272216
- MAGEF1 (MAGE family member F1)
- CDKN1A (cyclin dependent kinase inhibitor 1A)
- H1-10 (H1.10 linker histone)
- DLEU2 (deleted in lymphocytic leukemia 2)
- ZNF248 (zinc finger protein 248)
- NR1D2 (nuclear receptor subfamily 1 group D member 2)
- ZNF219 (zinc finger protein 219)
- AGO3 (argonaute RISC catalytic component 3)
- MBD5 (methyl-CpG binding domain protein 5)
- ADRA2C (adrenoceptor alpha 2C)
- LAMA3 (laminin subunit alpha 3)
- MAP7D1 (MAP7 domain containing 1)
- SMA4
- TBX19 (T-box transcription factor 19)
- ALDH1A3 (aldehyde dehydrogenase 1 family member A3)
- ZFTA (zinc finger translocation associated)

Set: kaempferol-7196
